GSE171179,GSE171181 0 V 1 E7107 HUMAN
Homo sapiens, Enrichr library RummaGEO DrugPerturbations 2025

Study: GSE171179, GSE171181
Set type: genes differentially expressed after treatment with a drug or compound
Resource: https://rummageo.com/

Up-regulated or higher (1203):
DSTYK, ZC3H13, EGLN1, RASL11A, HDGFL1, KLF12, CALB1, SLIRP, KCNN4, GRM8, LOX, NR1D2, KCMF1, PDZD2, HBS1L, TMEM107, FRMD3, SLAIN2, PCDHGA6, GLIPR1, PTCH2, ZNF404, TRIB2, TBR1, SYF2,
SMIM10L1, ZNF506, ANK2, GBP2, SEC22B, TBC1D19, CABYR, FMNL2, SNX33, SRP14, POLR3F, ALKAL2, PCNX2, WDR36, CCDC73, DDX3X, RSBN1, TRIM4, VN1R1, CUL3, CCDC81, CIRSR, PSMA1, NPRL3, ANGPT2,
DCAF7, IP6K1, TRIB1, NDUFAF2, NAA20, MYLIP, SYS1, UBE2J1, ZNF263, CD55, HPGDS, SPTBN2, EIF3E, CAPN2, TSC1, KRR1, RNF146, ANKRD40CL, KLF5, SUOX, RIGI, PSMC2, CREBRF, COPS8, CFAP36,
AVIL, AGXT2, ARF4, RNF7, P2RY10, CAMK2D, CD53, ZNF136, ERLEC1, BTBD7, NOP10, CMYA5, C16orf90, TMEM138, MMP21, LANCL2, SNRPB2, RBMS2, SAP18, ZNF432, HBEGF, CHRNA9, RPS13, MBNL1, AOAH,
SDHB, SERINC1, LMOD2, WDR11, ZZEF1, EML6, SAMD8, NIM1K, OR2AE1, FRMD4A, DOP1A, USF3, KCTD9, MISFA, KCNA3, ZKSCAN4, COPB2, CTNND1, B3GALNT1, PP2D1, PHF6, ACTR2, LRRC57, ZFAT, MED19,
YARS2, MGST3, RGPD5, ABCG8, NSMAF, CAMK4, IRAK2, ZNF416, HAPSTR1, ACOT12, UFM1, PLLP, SNRNP27, TMEM183A, RCAN2, HDAC9, GRIA4, FNDC7, RPS25, LYSET, C5orf15, SMIM26, TMC6, LRTM3, PDE10A,
PSMB7, GCNA, PIGA, ACOT13, PRPF38A, SLC33A1, TMCO1, NUMB, RNF185, ZNF552, APPBP2, EIF3H, EPB41L4A, ZNF721, OSER1, UBE2H, RYK, VCPIP1, NGDN, TTC39A, KLHL20, BMF, ZNF394, EMC7, BCLAF1,
LAMTOR5, CLK4, TXNL1, RNF24, SRP19, PSEN1, PHLDB1, SFMBT2, CCDC83, FYN, ARL6IP1, AHSA1, MAP2K6, GALM, PPP1R15B, ESYT2, LMOD3, TMEM220, PROX2, COX5B, ZNF493, CNMD, POLR1F, PPARG, JAM2,
TSLIG2, FBXO28, ZFP64, SELENOF, OR5K2, SNW1, AQR, ECSIT, GPR161, HUS1, BCHE, ECRG4, RSF1, EDRF1, ZNF260, SLC6A4, FUBP3, DKK3, ENPP5, SRP72, KCNMB3, PELO, ZNF510, CDKL2, TRPC5,
WIPF2, ALKBH3, HAVCR2, TMEM59, SON, DSCAM, SPDYA, UBXN7, SDCBP, RNMT, DCAF4L1, TAS2R8, MATN2, KPNA2, RNF19A, FREM3, BOD1L1, PRAM1, TM9SF2, HIPK1, MYLK2, INTS4, HSBP1L1, TMEM87A, OVGP1,
CFAP74, AKAP9, MAGOHB, MSN, CPM, CCDC181, SLC35D1, SRGN, UTS2, ARHGAP9, ATP7A, ZNF529, SARAF, ACOX2, CCDC89, ELOC, ZIM3, REST, SNIP1, FAM199X, DRC9, SPAG1, WDR37, TMEM167B, CHD6,
WDR26, ZMYM4, PNRC1, RBM8A, PDCD4, IP6K2, KCNB1, VTA1, CFAP221, SBF2, RMP64, PPP2CB, UBE3A, CSDE1, AREL1, MARF1, RBM28, ANAPC2, ISY1-RAB43, MCTP1, MAPK14, CMC4, ISM1, COL4A6, ASPM,
UBE2W, TRDMT1, NUDT4, GNG7, MSL3, SCRG1, NDUFB9, GABPA, ATP5MG, GHITM, ZNF671, EIF3F, TGOLN2, ZCCHC14, SRFBP1, APCDD1L, ST6GALNAC1, YWHAB, KRT222, METRNL, MTMR14, CLN3, DIABLO, DUSP4, NECAP1,
HERC4, CCNT1, SIGLEC15, COX7A2L, RFX7, C1orf116, DDIT4, CFAP100, NR2F2, SNX18, CTSH, TMX2, RPS6KC1, PDE11A, IDH1, HIF1A, ZNF891, CCDC186, C18orf32, ZNF24, CDK11A, SNED1, LLPH, TIGAR, FNIP1,
PRKAR1A, ZBTB20, PIK3R1, CBX8, ERMP1, ITM2B, NIPBL, DUXA, ABCC2, PDZD8, SLC41A2, GUCA1B, SLC60A2, ZC3H14, CYP2R1, RAB2B, GSTO2, USPL1, FLT1, MASP2, ZNF546, ZBTB43, YBX3, DNTTIP2, TRIM13,
MAF, BCO2, POU2F2, SERINC5, NTRK1, ABCB11, PSMD9, ANXA6, SP100, CLN5, GRB2, NQO1, ELAPOR2, YTHDF3, SNRPD3, TMED5, ZNF551, UQCRB, TOB1, CSNK1A1, TRHR, VGLL4, YTHDF2, NDUFAF5, GPR31,
RAB22A, WDR74, CSGALNACT1, LRRTM2, HRH2, GPATCH2L, PODXL, MBTD1, S1PR1, TTC14, HIF1AN, ERP29, PTS, PDE4B, ZNF559-ZNF177, DAPP1, ACTR5, CES4A, DMRTA1, NFYA, PLEKHM1, TFPI, ZNHIT3, ITIH2, IMPG2,
EFCAB10, GPR37L1, ZNF12, TRIM38, ETV3, TMEM71, KLHL24, PRPF3, MED6, REPS1, SLC12A8, SCG2, ZNF134, LATS1, ZNF547, MAP1LC3B, NR3C1, NLK, PNO1, GRIN3A, STING1, HAVCR1, RGS1, ERCC5, NXPE1,
XPO7, LYG1, NAXD, KIF9, FBXO3, CRIPT, PHF21A, BLZF1, LIPG, TRAPPC8, CWC27, ZSCAN21, SMIM7, AQP6, FOS, ABHD13, ZNF587, FAM204A, ESAM, KRTAP11-1, CCT8, UBE2D3, G6PC1, THRB, SNORC,
ZC3H12B, CHORDC1, PTPN22, RNF149, EYA3, ANKRD12, METTL21C, SOS1, SLC26A3, PPM1M, PDE5A, KPNA4, MANSC4, DYRK2, EIF2A, RSRC2, TAF9, CCNH, PROX1, ZNF773, ANKRD6, OR6C74, HERPUD2, ADPRM, ZNFX1,
UTP15, MORF4L2, PPP2R1A, EPGN, CHMP1B, SLC12A6, COL12A1, ATG2B, HBP1, MBOAT4, CCDC62, LTV1, RSPO3, CCNK, AGAP6, CDK5RAP1, CSTF2T, FHIP2A, ZNF35, PCNX4, DCP1A, SOCS2, MTO1, ZNF540, RBM7,
ATP6V0A1, LRIF1, GRK7, UQCC4, DSTN, ADIG, GGT5, MCMDC2, CFAP251, ZNF543, PPHLN1, MBD5, WBP11, ENAM, C1orf52, MAPKBP1, GNAT2, PGM3, PAPOLA, UBA5, EGR4, CYLD, SLC15A1, ABLIM1, TTR,
TM9SF3, PGK1, RESF1, HEATR9, PIK3R4, TM2D3, TPRG1, LSMEM1, NEK10, FKBP10, SLC25A18, BICC1, ZZZ3, TGM4, TAF7, AKT1S1, ZAR1, NFKB1, MLANA, BTG1, RBM39, MTMR6, LCP2, RPS29, TFIP11,
TAS2R30, PARL, GNRH1, SAR1A, DCTN4, MEIOC, FGF18, ZNF550, NPAS3, ZNF586, EVI2A, ZNF718, UBOX5, TOMM20, DNAH3, UBE2B, RBM3, COL7A1, ECHDC1, ZNF655, CSRP2, EGR2, NR4A1, NCOA4, TNFSF13B,
TRMT112, MDM4, EGR3, GAN, AQP2, ALDH8A1, PLBD1, SLC25A26, PRKAB2, ZBTB11, PSTK, GTF2B, ZNF26, ZNF549, ANTXR2, BUD31, ZP3, GJB7, PITRM1, MARCHF5, RNF115, SH3D19, PEX6, WNT4, CRYBA1,
AK6, CACUL1, ZNF417, BCL10, ITGA11, SRP54, PIK3CA, ATG13, ENPEP, TP53AIP1, ZFC3H1, SBDS, FGD3, ZXDC, PAPSS2, F13B, ALDH1L2, USP21, BMPR2, BCL2L15, WDR49, SPTY2D1, POMP, TINAGL1, STK38,
ACVR2A, YTHDC1, MKRN2, KDM5B, UTP3, AFTPH, CPA4, C4orf17, TERF2IP, STAP1, PLCL1, ADAM21, FRS2, PUS10, GPR151, ATF7IP, CRTAC1, HIVEP2, RBM48, AURKA, RWDD1, ATP6V1G1, EAF1, YKT6, C11orf58,
BTG2, GPR179, COQ10B, CLEC1B, PCDH10, ZNF567, NRDE2, TMSB4Y, SLCO1A2, TTYH1, IRF9, ERCC6L2, ABCB7, ALDOB, COLEC11, ARHGEF33, KCTD13, MPLKIP, PPP2R5C, TM4SF20, MPHOSPH8, CCNB1, TRIM72, THUMPD1, CEP43,
ATMIN, CTLA4, AKIRIN1, NUP54, NDUFAB1, ATP6V1D, IGF1, PRPF18, NDUFA5, PERP, GOSR1, PRAG1, KDM3A, TRAT1, ANXA2, CILK1, RBM22, PPP1R15A, PLAG1, ATOSA, RFTN2, RAP1B, CASQ2, CBLL1, CREBBP,
ZNF256, STX17, METTL16, TRMT1L, KIAA2012, CFAP70, SGK1, RAB21, ARHGAP28, TFB2M, GMEB1, MED23, YPEL5, JMJD1C, FRMD4B, PHF20L1, FRMD7, ANKRD28, RNF6, SP140L, SLC25A30, ABCC6, UBN2, SKIC8, LVRN,
ZNF548, ATP6V1B2, GPD1, NFE2L3, ZNF84, TNKS, NKIRAS2, KCNH8, TMCO2, API5, SNF8, ZNF292, DDX55, SMAD7, SMU1, TET2, SLC2A3, USP38, PTGER4, DIS3, SKP1, GNG2, RNASE3, AOC3, UQCRC2,
ZNF383, SAMSN1, ZNF44, IRF5, N4BP2L2, AMPD2, MOCOS, SEC31A, CWC15, VIRMA, SNX9, CAB39, TIPE1, UBE4A, FBXW2, STK17B, MYO18B, DDX6, RGS2, PRL, SRSF12, ATXN7, NDEL1, TMEM208, KDM5D,
FBXO7, HECA, RLF, SPX, ZFP82, TTC17, PLEKHA8, TENT2, ATG14, NAALAD2, ENTPD4, TREML1, CITED2, KCNRG, DDX27, FZD6, SLC4A1AP, ZNF329, SF3B6, ADORA2A, RBBP5, CLDN19, ZNF350, TMF1, LAMTOR3,
FRZB, KDELR2, PDE12, AXIN2, FKBP9, SUGT1, MAP3K19, ICA1L, PDCD2, NFAT5, RPL38, UTP6, CYP7A1, TATDN1, ARHGAP31, ZNF154, REXO2, KLHL35, IL12RB2, ABCC11, PTRH2, UNC13C, MAX, TRAPPC2, WDR47,
EGR1, KAT6B, NR4A3, CHTOP, SLC25A3, VTI1A, MRPS22, DPP8, TAMM41, SLC35D3, MARCHF3, ERRFI1, SEC22A, FAM162A, SLC16A12, SLA2, DUSP29, DNAJC19, AK5, ARIH1, ATCAY, ARL6IP5, KLF2, CRNKL1, TADA2B,
FBXL2, PSMD6, TMEM39A, MED28, SEM1, INO80D, CSNK2A2, SPRTN, KCND3, ZNF780B, ATF6, PNPLA8, SKIL, PAIP1, NDFIP1, SGCE, SEMA3D, MINDY1, ZBTB1, NKAP, MAPT, LIMA1, SMN1, ZNF10, PHLDA1,
ST13, RPS19BP1, ZNF14, USP8, RAB5A, PNISR, SLC15A4, TMED7-TICAM2, KLHL28, OR10Z1, ICOS, CUL4B, NUP210L, SLC10A4, PDE3B, CCDC125, TRMT44, EPG5, JPH2, NSMCE3, MAIP1, TSR2, SPRING1, HECTD1, THSD1,
GARIN1A, SH3KBP1, ADAM20, TMEM161B, IQUB, TAS2R10, WDR3, SCFD1, CYP3A5, ZNF75D, CC2D2A, LRRC7, HSPA2, NUFIP2, RUNDC1, SFSWAP, JMY, REL, OAZ1, GPN2, PCYOX1, SLC35F4, CHMP7, UBQLN1, SUPV3L1,
CRK, GTPBP8, HSPA9, BLNK, MTERF4, NGRN, TSPYL1, KTI12, ATXN3, MTSS1, CAB39L, METTL24, NR4A2, CCDC39, UBL5, GPATCH2, WTIP, GTF2IRD2B, JADE2, OSMR, CTR9, CCDC198, TOP1, ZNF568, LRRN4,
ELP2, INKA2, TAB2, ACOT9, RRAGA, TMC5, MEF2D, YWHAZ, RETREG3, STX16, CDK13, BFAR, MOK, ERN1, PIK3C3, PTHLH, TOGARAM1, RAI14, GOLGA8B, CUBN, MTX3, CACNG5, DNAJB6, SELENOS, TYW5,
STARD3NL, VPS53, OSBP2, SREK1IP1, KIF3C, BOLL, THAP1, CEMIP2, IDNK, RBM4, RRH, MRFAP1, CNOT7, BNIP3, RTF2, GRIK5, PEX5L, BIRC2, CNOT8, MROH2A, RSL1D1, GUK1, FEM1C, PIBF1, LRIG2,
HELB, GDAP2, RNF183, ZNF644, DCUN1D5, JAZF1, NDUFAF1, GLG1, BPTF, CENATAC, OTUB1, ARFGAP2, RSL24D1, PROC, NOD1, PROKR2, LSG1, USP50, PPP2R2A, DIPK1A, MXI1, DNAH14, RASGEF1B, LECT2, BNIP2,
RPRD1A, TPT1, COPB1, SNRNP200, LTAP1, KLB, GABRR2, RNASET2, EPC1, SYNJ2BP, CRHR2, CLCC1, SNCG, ZNF407, ZNF791, UBE2N, TAS2R9, FZR1, NEK11, ZNF772, RANBP2, OTUD1, KHDC4, ZNF597, ZNF814,
RIN1, NDE1, PPP3CA, AP1M1, RNF39, MAP4K4, SLC6A20, DPM1, CD44, NCBP2, EYS, UBE2V1, WIPF1, DDX3Y, TAF3, PDZD9, DAZAP2, LRIT3, SPPL3, MAP2K4, PCMTD1, CELF2, MOCS3, ZNF805, AUH,
NR1I2, SYTL2, ZNF420, CD48, SERPINE1, MAPK10, TTC1, UTP23, CD302, ERO1B, GRM3, ACO1, TSPYL6, ZNF268, DENND4C, PPP1R3G, SLC39A9, SUPT7L, OSBPL10, DCAF13, PPWD1, PSMC6, EMC4, VPS13B, USP44,
LRIG1, SEC24C, PLCB1, TUT7, CEBPZ, DHRS7, FAM20A, PWWP2A, PLET1, TIGIT, POU1F1, GMNN, KIDINS220, MKLN1, TMEM158, RAB14, SVOPL, FUNDC2, TSC22D2, ATP5MJ, FBXL18, PIK3CG, RSPRY1, SEC61G, SNUPN,
C8orf74, AAR2, ACTR10, HIF3A, CYP3A7-CYP3A51P, AGO3, TSHZ3, MAP3K12, FBXO33, TNRC6B, LEPROTL1, CUL7, FAM120AOS, SACM1L, BTK, MBIP, RBAK-RBAKDN, DONSON, ARPC2, DNAJC7, ECT2L, RASGEF1A, TAX1BP1, PDE4D, NOL7,
CFLAR, SOCS5, DCAF10, MMAB, ZNF566, EREG, SLC24A5, GOLGB1, PAIP2, RASGRP1, LAMP1, COG3, ZNF211, SPRY1, ICE1, PPM1H, CTHRC1, DOK2, PEX26, DHX29, RLIM, ZDHHC3, TMEM269, MPHOSPH10, ZNF266,
CDC42, A4GNT, KLHDC10

Down-regulated or lower (447):
AARS1, ACOD1, ACVR2B, ADCK1, ADCK2, AEN, AK4, ALG5, AMOTL1, ANGPTL1, ARAP2, ARFIP1, ARK2C, ARL6IP6, ARMC1, ARPP21, ASAP2, ASF1B, ATAD2, ATP2A2, ATP8B1, B3GLCT, BAHD1, BARD1, BCL11B,
BEND3, BLM, BMP6, BRCA1, BRCA2, BRIP1, BRPF3, C18orf54, C2CD5, CAMK2G, CAPRIN1, CASP2, CASP8AP2, CBX3, CCNE2, CCNF, CCP110, CCR9, CD1E, CD47, CDC25A, CDC45, CDC6, CDC7, CDCA4,
CDCA7, CDCA7L, CDK2, CDK5RAP2, CDK5RAP3, CDK6, CDR2, CENPK, CENPM, CENPQ, CENPU, CENPV, CEP152, CEP57L1, CHEK1, CHRNA3, CLSPN, CNKSR2, COASY, CPAP, CPT2, CREB1, CTPS1, CXCR6, DAAM2,
DAND5, DARS1, DCPS, DCUN1D4, DDX11, DDX60, DEK, DEPDC1B, DHCR24, DHFR, DHTKD1, DLAT, DOCK9, DPH6, DPY19L3, DSN1, DST, DTL, DUS2, DZIP3, E2F2, E2F3, E2F7, EFL1, EIF2AK3,
ELOVL5, ENOSF1, EPHB2, ERAP1, ERAP2, ERC2, ERLIN1, ERVFRD-1, ESCO2, ESR2, EXO1, EXOC4, FABP5, FADS2, FAM111B, FAM161A, FANCB, FANCC, FANCD2, FANCG, FANCI, FANCL, FARSB, FEN1, FIRRM,
FKBP4, FKBP5, FLNB, FRMD5, FXYD2, FYCO1, GEN1, GINS1, GINS2, GINS3, GINS4, GMNN, GMPS, GPR180, GRID1, GRIP2, GTF2A1, GXYLT2, H1-10, H1-3, H1-4, H1-5, H2AC11, H2AC12, H2AC14,
H2AC20, H2AC4, H2AC7, H2BC13, H2BC4, H2BC5, H4C15, H6PD, HADH, HAUS4, HAUS8, HELLS, HERPUD1, HIPK2, HMGA1, HMGA2, HMGB3, HMGN1, HNRNPF, HOOK2, IDH2, IFNAR2, IMMP2L, INSIG1, IPO5,
IPO9, IRF1, ITGA4, JPH1, JPT2, KCNC4, KIF13B, KIF15, KIF2C, KIF5C, KLHL23, KNTC1, KRABD5, KRCC1, LARP1B, LBR, LDLR, LEF1, LETM1, LMAN1, LMBRD2, LMNB1, LRBA, LRIF1, LRP8,
LRR1, LRRC61, LRRC8B, LYST, LZTFL1, MARCKSL1, MASTL, MAT2A, MBNL3, MBOAT2, MCM10, MCM3, MCM4, MCM5, MCM6, MCM7, MCM8, MCMBP, MFGE8, MMS22L, MND1, MOCS1, MRPS27, MSH5, MTHFD1,
MTHFD1L, MTHFD2, MTOR, MTR, MUSK, MVK, MYO5B, N4BP2, N4BP2L1, NAB1, NANP, NASP, NBPF10, NCAPD2, NCAPD3, NDUFAF6, NEB, NECAB1, NEIL3, NEU3, NFATC2IP, NIN, NINL, NMI, NOSTRIN,
NUCB2, NUCKS1, NUP155, NUP210, OGG1, OGN, OPALIN, PABPC4, PALB2, PALM2AKAP2, PARN, PARP1, PARP12, PARP16, PAXIP1, PBK, PBX3, PCLAF, PCNA, PDIA6, PHKB, PI4K2B, PIGX, PIP4K2B, PKP4,
PLCH1, PMS1, POC1A, POC5, POFUT1, POLA2, POLE2, POLK, PPIL1, PPP1R12B, PRIM1, PRKCH, PRKRA, PRMT3, PRPS2, PRSS2, PSMB8, PSME1, PSME2, PTER, PTPN3, RAB27A, RAD18, RAD51, RALGPS2,
RAPGEF5, RBBP4, RBBP8, RBCK1, RBFA, RBL1, RBMX, RCN1, RCSD1, REV3L, RFC2, RFC5, RFT1, RFWD3, RHOQ, RMI1, RMI2, RNASEH2B, RORA, RRAGD, RRM1, RRM2, RTL6, RWDD2B, S100PBP,
SATB1, SCD, SCYL3, SEC14L3, SELENOI, SEPTIN8, SERBP1, SF3B3, SFTPA2, SGMS1, SIK3, SIVA1, SLC12A2, SLC16A6, SLC16A7, SLC20A1, SLC25A15, SLC39A10, SLC39A14, SLC4A4, SLC4A5, SLC6A6, SLC7A1, SLC9A8, SLF2,
SLFN11, SLFN5, SMC3, SMC6, SMIM13, SMIM29, SNX5, SOX10, SPATA13, SPC24, SPDL1, SPDYE10, SPG11, SPTSSA, SQLE, SSX2IP, ST3GAL3, ST6GAL1, STARD7, STAU2, STMN1, STOX1, STS, STXBP5L, SUCLG2,
TADA2A, TAF15, TAGLN2, TBC1D31, TBC1D5, TBCCD1, TCEANC2, TCFL5, TCOF1, TDRKH, TIAM1, TICRR, TIPIN, TIRAP, TKT, TMED8, TMEM218, TMEM237, TMPO, TMTC4, TOP3A, TP53INP1, TPGS2, TRAK1, TRAM2,
TRIB3, TRIM24, TRIM61, TSEN2, TTC39C, TTC7A, TTF2, TTLL4, TUBA1B, TUBB, TYMS, UBE2Q2, ULBP1, UNG, UROS, USP1, USP48, VEGFA, VLDLR, WDHD1, WDR62, WEE1, WSB2, WT1, WWOX,
XRCC2, YWHAG, YWHAH, ZCRB1, ZFHX3, ZFP90, ZGRF1, ZHX1, ZHX3, ZMAT1, ZNF117, ZNF217, ZNF367, ZNF43, ZNF681, ZNF710, ZNF711, ZNF730, ZNF766, ZNG1E, ZNG1F, ZWINT
